LMNA HGPS single-point mutation human GSE24487 sample 2258
Homo sapiens, Enrichr library Gene Perturbations from GEO

Study: GSE24487
Set type: genes differentially expressed after knockdown, knockout, mutation or overexpression of the named gene
Resource: http://www.ncbi.nlm.nih.gov/geo/

Up-regulated or higher (297):
ACADSB, ACOXL, ACTA1, ADHFE1, AHNAK2, AHRR, ANKRD20A9P, AOC3, APCDD1, APLP1, ARHGAP15, ARRDC4, ARSD, ATP8B3, B3GALT5, BEGAIN, BIK, BNIP3, BTG2, C14orf39, C1orf226, C5, C5AR1, C6orf141, CACNB3,
CARNS1, CAVIN3, CBFA2T3, CCDC177, CCDC92, CDH10, CDKN1A, CFAP210, CFAP96, CH25H, CHAC1, CHKB-CPT1B, CLCF1, CNN1, CNTNAP3, COL13A1, CPA2, CRIP1, CRYBA1, CX3CL1, CYP27B1, CYP46A1, DKK1, DLK1, DMBX1,
DPP6, DUSP2, DZIP1L, EGR3, EGR4, ELAC1, ELFN1, EMX2, ENC1, EPHA4, FAM222A, FBLN7, FEZ1, FGF1, FILIP1, FJX1, FLJ41170, FLRT3, FMO4, FOSL1, FOXP4, FRZB, FXYD3, GADD45A, GAL3ST4,
GDF15, GJA3, GLIS3, GLT1D1, GNA15, GNG8, GPR146, GRB7, GREB1L, HDC, HFM1, HHIP, HHIPL1, HIP1R, HIVEP1, HPN, HRC, IL2RB, ILDR2, INAFM1, IP6K3, ISG20, ITGA5, ITGB8, JAKMIP2-AS1,
KCNA1, KCNA5, KCNS1, KLF11, LCTL, LEF1, LEMD1, LGI1, LGR6, LHX2, LIF, LIM2, LINC00309, LINC01234, LIX1, LMO1, LMTK3, LOC100129112, LOC100129268, LOC100129890, LOC100130502, LOC100133660, LOC100287525, LOC100506019, LOC100506165,
LOC100506501, LOC100506762, LOC100506797, LOC100506848, LOC100506918, LOC100507077, LOC100507226, LOC100507265, LOC101927604, LOC101927907, LOC101929122, LOC153577, LOC200609, LOC284023, LOC284219, LOC653739, LOC731932, LONRF2, LOXL1-AS1, LPP-AS2, LRP2, LRRC70, LY6G6D, LYPD1, MAB21L4,
MADCAM1, MAF, MAP6, MB, MEG3, MEG8, MEG9, MEGF6, MEIOB, MIAT, MOK, MPP3, MRLN, MSH4, MUC1, MUC19, MX1, MXRA8, MYO15A, MYOM2, NAP1L5, NDUFV2-AS1, NECAB2, NHLH1, NKAIN3,
NKAIN4, NLRC5, NNAT, NPAS4, NPTX1, NUAK2, NUDT19, NUP160, OCA2, ODAD4, OLIG3, OR7D2, OTX2-AS1, P3H3, PADI3, PALM, PAMR1, PAQR6, PAX6, PAX7, PCDH17, PCDHB10, PCOTH, PDLIM3, PER2,
PHC2, PHLDA1, PHLDA2, PHLDA3, PITRM1-AS1, PJVK, PLK2, POMZP3, POU2F3, PPP1R14A, PPP1R1B, PRDM1, PRG2, PRMT8, PRODH, PRRT3, PRSS27, PTGS1, RASSF10, REEP4, RET, RFPL1S, RHOU, RIIAD1, RPS6KL1,
RSPH9, RSPO1, RYR1, SCN4B, SCUBE2, SDK1, SEC14L1P1, SEC14L5, SFXN2, SGMS2, SHISA6, SIX3, SIX3-AS1, SLC16A3, SLC16A6, SLC25A25-AS1, SLC27A1, SLC30A1, SLC32A1, SLC67A1, SLC6A16, SLCO2A1, SMIM43, SMOC1, SNAP91,
SNORD114-3, SNX32, SOST, SPAG4, SPATA31A1, SPINK1, SPINK2, SPON2, ST7-AS1, STK31, STON1-GTF2A1L, STRC, TAFA5, TCAM1P, TCERG1L, TDRD7, TJP3, TMEM132C, TMEM132D, TMEM158, TMEM268, TMEM88, TNNI3, TNNT1, TRPC4,
TSGA10, TSPAN11, TSPOAP1, TSPOAP1-AS1, TXNIP, UPK1A, VENTX, VLDLR-AS1, VPS37B, VWF, ZBTB24, ZEB2, ZFP3, ZFR2, ZIC1, ZNF365, ZNF469, ZNF492, ZNF783, ZNF876P, ZNF99, ZP3

Down-regulated or lower (303):
LOC642236 AKR1C3 LCP1 LYPD6 HLA-DPB2 LOC100507263 PLD5 PAK5 RGS17 ZNF300P1 HLA-DRB5 LUM TMED7-TICAM2 XKR4 KDM1B ATP10D RIMS2 SYNPO2 ABHD12B DISP2 KIF18A PCAT7 PSPH SLITRK3 CCDST
ZMAT4 SFTA1P LINC00400 LOC100287529 RASGRF2 LACTB ZBTB40 LOC100288320 LINC00960 OSBPL3 MLLT3 MBD5 ETS1 PLEKHA8P1 GPR37 PDCL2 GAL SPP1 LOC730631 LOC100130938 SLIT2 CD36 LPAR3 ESRRG GPR83
HLA-DRB3 NETO1 LOC100288939 TENM2 BNC1 ZNF519 CST1 ZFP14 LMO3 COMMD8 ADGRL4 S100Z DPEP3 SLITRK1 TMEM100 ZNF624 CCDC172 ITGA2 ARL15 LINC00862 DNAJB4 CST4 PRR15 OLMALINC SNORD123
LOC346887 PCDHB5 SCN9A DACT1 GUSBP1 GTSF1 KANSL1-AS1 SERPINB4 ZNF595 FIRRM FAR2P1 LOC100507239 TRDN CREBRF LOC338620 VSNL1 BMP4 LOC100288092 GDA DCAF4L1 FLJ45482 GRIA1 IRF8 RGS5 LOC100506314
AACSP1 LINC00458 SLC17A5 OXTR ZBTB8B MYH2 GSTM3 PXDNL ITGA1 ACP3 TSLP TTC21B TTC33 H1-1 RBMXL2 NXPE3 RAB17 SYT4 DNAJC15 ISL1 ALKAL2 AFP LOC100289049 TCF24 TFPI2
GNAS-AS1 DEPDC1 CENPE PLA2G2A JAZF1 EN2 SGPP1 WDR17 ADAMTS16 LINC00622 CST11 FAM110C ZDHHC22 MPPED2 MIR124-1HG PLA2G4A GSTT1 HMMR-AS1 HHLA1 LOC339975 STARD4 RORB IRX5 ACTR3C GPAT3
MIR124-2HG PCDHA9 PAXIP1-DT RFX3 LINC01487 LOC653602 KIF16B SERPINB5 PLSCR4 GCLM LOC101928386 RASSF9 GPHN KIZ CSRNP3 INSIG1 PDGFD HLA-DRA ALOX12P2 TMEM170B SEMA3C LINC00115 CRYAB HYAL4 NQO1
KLK5 ALDH1A1 NDNF TBX19 KCND2 DNM3 PRKXP1 TMEM117 CES1 TFAP2B MGC12916 NTS FAT3 LOC100128868 INSM1 TBCK LOC100505608 ARHGAP18 DDX43 LOC285500 SWT1 NR3C2 PLA2G3 CDH18 STEAP1
GALNT13 LPL FBP2 LIPG HSPA2 GATA6 DDR2 LINC00470 MAN1A1 SLC24A3 TNFAIP6 RBM12B-AS1 HTATSF1P2 OLFM3 HAND1 GNE SLC2A13 GSTT2 GMCL2 SYT1 LOC339260 CPO PARM1 NLGN1 GALR1
CYTL1 ZNF252P-AS1 GABRA1 EFCAB7 GNG11 CDPF1 LOC284242 SOSTDC1 AMER2 GK LOC100506979 GATA6-AS1 D21S2088E HHEX CYP39A1 MMP1 TRIM9 LOC100506405 SRGAP1 DACH1 CTSK STXBP5 THSD7A MIR9-2HG S1PR1
LRFN5 CXCL5 POFUT4 LOC285835 COL5A2 SERPINI2 PRKCQ JAKMIP2 B3GALT1 NUTM2B-AS1 LOC101927204 SLC30A8 TNFSF4 LOC257396 PLAC8L1 GPR158 WNT5A PEX11A CAPN15 ARSJ EXPH5 SLC31A2 HCN1 GATA3 LOC145945
LINC01139 SEMG1 HEATR5A AFG2A LOC286191 OOEP SPOCK3 LRRC69 EGFLAM IRF2 ITPR2 BANP NBPF1 HAPLN1 GBGT1 APOOL BCO2 SLC35A1 NPFFR2 COL6A3 PRICKLE1 MICB INSC MAML2 GRIA4
DOCK10 SLC68A1 ITPR1-DT
